# BRD-K56653679_-666_A375_6.0_h_10.0_um

Organism: Homo sapiens
Source: Harmonizome dataset LINCS L1000 CMAP Signatures of Differentially Expressed Genes for Small Molecules
Set type: small molecule perturbation
Association: gene-small molecule associations by differential expression of gene following small molecule perturbation
Measurement: gene expression by L1000 assay

Increased expression (55):
MUC16, LOC100505650, IGKC, CES1, IGL, SERPINA1, MT1M, RGCC, CPE, S100A8, CFB, DUSP1, JUNB, PMAIP1, PAPSS2, CDKN1A, MZB1, GADD45A, YPEL5, G0S2, H1-2, THBS2, EIF1, LGALS3, PCK1,
H2BC12, JUN, BTG3, HSPA6, DCN, 1060P11.3, H2BC12L, KLF4, PEG3, RUBCNL, SERPINB1, H2BC6, VTCN1, H2BC8, APPBP2, ORM1, H2BC10, KRT19, SLC2A3, HMOX1, PDGFRA, H2BC9, EPAS1, CITED2, PPP1R15A,
ID2, DNAJB1, BEX4, TMSB15A, ADA2

Decreased expression (95):
- TBL1X (transducin beta like 1 X-linked)
- SEPTIN9 (septin 9)
- RRP1B (ribosomal RNA processing 1B)
- MAP1B (microtubule associated protein 1B)
- APMAP (adipocyte plasma membrane associated protein)
- NUDCD3 (NudC domain containing 3)
- CENPB (centromere protein B)
- KANK2 (KN motif and ankyrin repeat domains 2)
- HOXC6 (homeobox C6)
- CNPY2 (canopy FGF signaling regulator 2)
- MLEC (malectin)
- GRWD1 (glutamate rich WD repeat containing 1)
- MPRIP (myosin phosphatase Rho interacting protein)
- LTBP3 (latent transforming growth factor beta binding protein 3)
- ATP1B1 (ATPase Na+/K+ transporting subunit beta 1)
- SLC26A2 (solute carrier family 26 member 2)
- AREG (amphiregulin)
- SRPX (sushi repeat containing protein X-linked)
- ADO (2-aminoethanethiol dioxygenase)
- RPP25 (ribonuclease P/MRP subunit p25)
- CD59 (CD59 molecule (CD59 blood group))
- PYGB (glycogen phosphorylase B)
- NRN1 (neuritin 1)
- WWTR1 (WW domain containing transcription regulator 1)
- FOXA1 (forkhead box A1)
- SYNM (synemin)
- TSC22D2 (TSC22 domain family member 2)
- SS18L2 (SS18 like 2)
- TIPARP (TCDD inducible poly(ADP-ribose) polymerase)
- NFIB (nuclear factor I B)
- IGF1R (insulin like growth factor 1 receptor)
- PURA (purine rich element binding protein A)
- USP22 (ubiquitin specific peptidase 22)
- TXLNA (taxilin alpha)
- IMP3 (IMP U3 small nucleolar ribonucleoprotein 3)
- DDX17 (DEAD-box helicase 17)
- MAF (MAF bZIP transcription factor)
- ZBTB18 (zinc finger and BTB domain containing 18)
- SRSF11 (serine and arginine rich splicing factor 11)
- CCNF (cyclin F)
- DEGS1 (delta 4-desaturase, sphingolipid 1)
- BASP1 (brain abundant membrane attached signal protein 1)
- ACSL1 (acyl-CoA synthetase long chain family member 1)
- KHDC4 (KH domain containing 4, pre-mRNA splicing factor)
- DAG1 (dystroglycan 1)
- MGAT2 (alpha-1,6-mannosyl-glycoprotein 2-beta-N-acetylglucosaminyltransferase)
- TCN1 (transcobalamin 1)
- ABL1 (ABL proto-oncogene 1, non-receptor tyrosine kinase)
- MBP (myelin basic protein)
- ADRB2 (adrenoceptor beta 2)
- TGOLN2 (trans-golgi network protein 2)
- ELK3 (ETS transcription factor ELK3)
- SF1 (splicing factor 1)
- VGLL4 (vestigial like family member 4)
- URI1 (URI1 prefoldin like chaperone)
- ZCCHC24 (zinc finger CCHC-type containing 24)
- JADE2 (jade family PHD finger 2)
- KRT14 (keratin 14)
- DUSP4 (dual specificity phosphatase 4)
- RANBP6 (RAN binding protein 6)
- FNDC3B (fibronectin type III domain containing 3B)
- PCBP2 (poly(rC) binding protein 2)
- PLPP2 (phospholipid phosphatase 2)
- OXSR1 (oxidative stress responsive kinase 1)
- INTS5 (integrator complex subunit 5)
- KANK1 (KN motif and ankyrin repeat domains 1)
- FOSL1 (FOS like 1, AP-1 transcription factor subunit)
- TBC1D16 (TBC1 domain family member 16)
- CCND1 (cyclin D1)
- BTBD3 (BTB domain containing 3)
- NAV2 (neuron navigator 2)
- RPP38 (ribonuclease P/MRP subunit p38)
- NRIP1 (nuclear receptor interacting protein 1)
- TMEM43 (transmembrane protein 43)
- DUSP7 (dual specificity phosphatase 7)
- ABHD2 (abhydrolase domain containing 2, acylglycerol lipase)
- FLNB (filamin B)
- CANT1 (calcium activated nucleotidase 1)
- TNS3 (tensin 3)
- MBNL1 (muscleblind like splicing regulator 1)
- TMF1 (TATA element modulatory factor 1)
- B3GNT1
- PTX3 (pentraxin 3)
- SVIL (supervillin)
- KLHL9 (kelch like family member 9)
- EXOSC4 (exosome component 4)
- SPRY2 (sprouty RTK signaling antagonist 2)
- KEAP1 (kelch like ECH associated protein 1)
- CEMIP2 (cell migration inducing hyaluronidase 2)
- SORL1 (sortilin related receptor 1)
- PRR7 (proline rich 7, synaptic)
- RRS1 (regulator of ribosome synthesis 1)
- GAS7 (growth arrest specific 7)
- SERPINE2 (serpin family E member 2)
- SMAD3 (SMAD family member 3)
